Set: CPC008 HEPG2 6H-rottlerin ncgc00025228-11-10.0
Species: Homo sapiens
Database: Enrichr library LINCS L1000 Chem Pert
Set type: genes differentially expressed after treatment with a drug or compound
Resource: https://clue.io/

Up-regulated or higher (33):
AKR1C1, ARHGEF17, ARID1A, ATXN10, ATXN2L, BAHCC1, BAIAP2, BCL2L10, C2, CA14, CA4, CEP97, CGREF1, DDX18, DDX19A, DMAC2, DNAJC9, ENTREP3, GNL3L, GRIK1, GRK5, HDAC6, ITFG1, KCTD5, LGI1,
MAPKAPK2, MLLT11, NOL3, NUS1P3, OTOF, PTK2B, RECK, STK10

Down-regulated or lower (47):
ANK1, ARSD, ASGR1, CASP1, CCDC33, CCL17, CEP170, CFAP68, CLEC7A, CLN3, CMAS, COPS7B, CPNE6, CUL4B, DYRK1A, ECHDC1, EPS8, FZR1, HSD17B12, IGFBP1, IL13RA1, INO80B, ITCH, ITGB3, KCNK10,
KPNA6, LAX1, LDLR, NALF2, NPBWR2, NR2F6, NR3C1, NUDT2, P2RY14, PMP22, PMPCA, PNLIPRP2, PRL, PWP1, RAB3GAP1, RARB, ST3GAL6, SYNRG, TEX41, THAP12, TUBB6, ZNF365
